Gene set: NECAP2
Organism: Homo sapiens
Source: Harmonizome dataset CM4AI KOLF21J CRISPRi Gene Perturbation Atlas
Set type: gene perturbation
Association: gene-gene perturbation associations by differential expression of gene A following perturbation of gene B
Measurement: gene expression by RNA-seq
NECAP endocytosis associated 2. This gene likely encodes a member of the adaptin-ear-binding coat-associated protein family. Studies of a similar protein in rat suggest a role in clathrin-mediated endocytosis. Alternatively spliced transcript variants have been described. [provided by RefSeq, Feb 2009] (NCBI Entrez Gene Database, 55707)

Increased expression (193):
LEP, P2RX2, TEX19, SEMA3G, ITK, SERINC4, SLC22A11, CSTA, SLC26A9, TMEM176B, DDN, SLC16A7, RGPD3, HGD, EMCN, VCX3B, BHLHA15, DNAH8, DHRS9, LILRB3, NOTCH2NLB, SLC22A13, OR10A6, LY6L, GLYAT,
SSTR1, PCDHB1, GLUD2, ZEB2, H2BW1, SPINK6, ADGRE3, NR2C1, NRROS, SFTPB, PCDHGA12, COXFA4L3, ALDH8A1, ABCA4, CRYAA, IL2RA, TMEM121, DLL4, H1-6, OR9H1, SPDYE11, KCNE1, EXOC1L, LCN15, ROBO4,
GASK1B, GPR55, SMLR1, S100G, TACR2, C20orf202, C7orf57, LMNTD1, NUCB2, LRRC70, ASIC4, BST2, OR52E5, GRAP, FCMR, TMEM40, CDKN2C, HTRA4, DMBX1, NPAP1, HTD2, CARD18, INHBB, GJA9, WEE2,
ANGPTL8, DNMT3L, PTPRC, DDC, TNFRSF19, DAO, MAG, MSX1, OR52K2, WNT2, VWA3A, GABRR1, APOC2, SLC11A1, GOLGA6A, CYP2A6, CYSLTR1, CLRN1, CTAGE15, GP5, ZC3H13, MRLN, CCDC154, TIGIT, ODF4,
DHH, P2RX6, LMX1A, SERPINB2, SERPINB5, TSPAN19, CAPSL, EFCC1, MYLK2, SLC38A3, TRABD2A, CTSS, TAGAP, ZIM2, CDH17, AGAP2, KCNV1, ERMN, ZMYND15, CLCNKA, NR2E1, CARNS1, LAMP3, CEACAM21, SUN5,
SLX1B, NLRP9, MC5R, FOSB, NLRP7, NELL1, CD34, AMIGO3, DSPP, SRXN1, SCN1A, TMEM43, FBLL1, NBPF10, SP140, MATN1, IRGM, ANXA10, ECHDC1, ATP1A3, PACSIN1, CCT7, MYL6, PMEL, MND1,
TMEM87A, GNAT2, PTBP3, LOC107986837, HPD, PROKR1, PTGES2, CTNS, B4GALT2, ZNF18, TRPC5OS, ZFR, NEFM, KBTBD2, DCAF1, HEATR6, CRISPLD2, TRPV2, PGBD2, CDH23, PPARGC1A, CALR3, ACE2, ALDH9A1, RHEB,
OCA2, COL27A1, ZKSCAN5, NR5A2, GPX4, ATOX1, PABIR2, SNRNP35, RGL2, CEACAM19, KAT8, GNG5, ELF3, HNRNPK, MPHOSPH10, VPS37D, TMBIM4, CAPN10

Decreased expression (109):
- SLC1A2 (solute carrier family 1 member 2)
- VPREB3 (V-set pre-B cell surrogate light chain 3)
- THSD1 (thrombospondin type 1 domain containing 1)
- GAPDHS (glyceraldehyde-3-phosphate dehydrogenase, spermatogenic)
- LIPH (lipase H)
- ECEL1 (endothelin converting enzyme like 1)
- ARSI (arylsulfatase family member I)
- CLEC4C (C-type lectin domain family 4 member C)
- LPIN3 (lipin 3)
- SH2D7 (SH2 domain containing 7)
- GREM2 (gremlin 2, DAN family BMP antagonist)
- LTBP2 (latent transforming growth factor beta binding protein 2)
- SNRK (SNF related kinase)
- ATF2 (activating transcription factor 2)
- CELA2B (chymotrypsin like elastase 2B)
- KLHL31 (kelch like family member 31)
- IL12A (interleukin 12A)
- ANGPTL7 (angiopoietin like 7)
- SLC35D3 (solute carrier family 35 member D3)
- C19orf67 (chromosome 19 open reading frame 67)
- FN3KRP (fructosamine 3 kinase related protein)
- FRMD1 (FERM domain containing 1)
- SFTPD (surfactant protein D)
- CYB5R3 (cytochrome b5 reductase 3)
- OXCT2 (3-oxoacid CoA-transferase 2)
- AOX1 (aldehyde oxidase 1)
- TMPRSS11A (transmembrane serine protease 11A)
- NECAP2 (NECAP endocytosis associated 2)
- MFAP4 (microfibril associated protein 4)
- CNTFR (ciliary neurotrophic factor receptor)
- ACOT1 (acyl-CoA thioesterase 1)
- XRCC2 (X-ray repair cross complementing 2)
- PCDHGA7 (protocadherin gamma subfamily A, 7)
- GRIN3A (glutamate ionotropic receptor NMDA type subunit 3A)
- TERB1 (telomere repeat binding bouquet formation protein 1)
- KBTBD3 (kelch repeat and BTB domain containing 3)
- KATNBL1 (katanin regulatory subunit B1 like 1)
- INCA1 (inhibitor of CDK, cyclin A1 interacting protein 1)
- TUBGCP2 (tubulin gamma complex component 2)
- RANBP3L (RAN binding protein 3 like)
- CLEC4A (C-type lectin domain family 4 member A)
- AKNAD1 (AKNA domain containing 1)
- CCNA1 (cyclin A1)
- TMEM61 (transmembrane protein 61)
- KIF1C-AS1 (KIF1C antisense RNA 1)
- PRKACA (protein kinase cAMP-activated catalytic subunit alpha)
- GDPGP1 (GDP-D-glucose phosphorylase 1)
- MYO3B (myosin IIIB)
- GSTT2B (glutathione S-transferase theta 2B)
- WNT4 (Wnt family member 4)
- DPRX (divergent-paired related homeobox)
- CXCR5 (C-X-C motif chemokine receptor 5)
- ESYT1 (extended synaptotagmin 1)
- SPI1 (Spi-1 proto-oncogene)
- SMIM41 (small integral membrane protein 41)
- CA2 (carbonic anhydrase 2)
- LGALS9 (galectin 9)
- EBF4 (EBF transcription factor 4)
- MYH3 (myosin heavy chain 3)
- RABEP1 (rabaptin, RAB GTPase binding effector protein 1)
- TRPV4 (transient receptor potential cation channel subfamily V member 4)
- SCN1B (sodium voltage-gated channel beta subunit 1)
- CACNA1F (calcium voltage-gated channel subunit alpha1 F)
- CISD1 (CDGSH iron sulfur domain 1)
- SRRM1 (serine and arginine repetitive matrix 1)
- APOBEC3B (apolipoprotein B mRNA editing enzyme catalytic subunit 3B)
- SYCP3 (synaptonemal complex protein 3)
- GNB5 (G protein subunit beta 5)
- GPRC5B (G protein-coupled receptor class C group 5 member B)
- TMEM63A (transmembrane protein 63A)
- OR52A1 (olfactory receptor family 52 subfamily A member 1)
- WDSUB1 (WD repeat, sterile alpha motif and U-box domain containing 1)
- SYT13 (synaptotagmin 13)
- METTL25 (methyltransferase like 25)
- H2AC21 (H2A clustered histone 21)
- VPS13D (vacuolar protein sorting 13 homolog D)
- MXRA5 (matrix remodeling associated 5)
- NPIPB15 (nuclear pore complex interacting protein family member B15)
- CSNK1G1 (casein kinase 1 gamma 1)
- DGAT1 (diacylglycerol O-acyltransferase 1)
- UNC13D (unc-13 homolog D)
- TMEM161B (transmembrane protein 161B)
- BTBD2 (BTB domain containing 2)
- WDR82 (WD repeat domain 82)
- SNAP29 (synaptosome associated protein 29)
- ELAVL2 (ELAV like RNA binding protein 2)
- TAF1 (TATA-box binding protein associated factor 1)
- METTL2A (methyltransferase 2A, tRNA N3-cytidine)
- VPS16 (VPS16 core subunit of CORVET and HOPS complexes)
- PLK2 (polo like kinase 2)
- KDM4D (lysine demethylase 4D)
- SERF1B (small EDRK-rich factor 1B)
- JHY (junctional cadherin complex regulator)
- TMEM185A (transmembrane protein 185A)
- KCNH1 (potassium voltage-gated channel subfamily H member 1)
- PADI2 (peptidyl arginine deiminase 2)
- INSYN2B (inhibitory synaptic factor family member 2B)
- ARSD (arylsulfatase D)
- HSBP1L1 (heat shock factor binding protein 1 like 1)
- NRTN (neurturin)
- NDUFV1 (NADH:ubiquinone oxidoreductase core subunit V1)
- ADD3 (adducin 3)
- ST6GALNAC4 (ST6 N-acetylgalactosaminide alpha-2,6-sialyltransferase 4)
- ZDHHC3 (zDHHC palmitoyltransferase 3)
- MEI4 (meiotic double-stranded break formation protein 4)
- MTHFR (methylenetetrahydrofolate reductase)
- PDE2A (phosphodiesterase 2A)
- CAMKV (CaM kinase like vesicle associated)
- CLASP1 (cytoplasmic linker associated protein 1)
